Silenced gene: PRSS22
Species: Homo sapiens
Database: CM4AI KOLF21J CRISPRi Gene Perturbation Atlas, Harmonizome

Up-regulated genes (292):
C1orf162, DUXB, TEKT2, EPRS1, TG, ANKRD22, KDM3B, PARD6G, SLC6A3, TRIM73, CX3CR1, GABRA4, RANBP6, DCAF13, H4C8, FZD3, SRPX2, MAS1, GPR150, LRRC73, ZNF335, MYL5, SLC22A16, VSX1, SLC35E3,
MED27, LY6G6D, GANC, PLEKHB1, RPL22, KLHDC1, ACSL3, XTBD1, STK32C, GRK1, KLK11, CCR6, TEX13B, FAM90A12, FAM90A26, NPW, PCDHB11, MGAM, PXT1, CORIN, SERPINA10, COLQ, FAIM2, FBXL16, OVOL3,
OSGIN1, APOBEC3A, C2orf78, ZNF703, LENEP, TMPRSS4, SCN10A, IL5RA, GMFG, CASR, BRINP2, TRPA1, OR2A25, C5AR2, TOMM20L, MAGEA2, CIMAP2, CAVIN1, GH2, M1AP, LOXL4, PNLIPRP2, TFAM, FARSB, TMPRSS6,
LURAP1L, SMIM38, HPRT1, CFAP47, UPK3A, PIWIL3, SPSB1, YIPF7, SPRR2F, CCT5, PALM3, BOLA2, BSND, TEKT5, LEMD3, TMEM183A, UBB, BRINP3, KRT86, SLC7A6, LORICRIN, AXL, ERMN, HSPB2, RNF113A,
TMBIM1, TMEM176B, BPIFC, CLEC4D, EMX1, MYL10, EPHA5, DDX4, SFTPB, TMEM86A, PRND, GOLGA6B, PPARGC1A, TBC1D16, ZNHIT2, FAM47E, MEIOSIN, FLII, FGF6, NHLRC1, OR51M1, B3GNT9, NMUR1, NRN1, FZD1,
FNDC9, PEX11B, CLEC6A, LRTM3, GPRC5D, TNFRSF14, LRRK2, SPATA2L, GPAT3, MDC1, TAL2, MFSD6L, CLUL1, NFE2, OCM, ODF2L, ING3, PRSS37, CHCT1, SPPL2B, SCGN, TMIGD3, HTR1B, MMP10, F2,
MCUR1, LRRTM2, DDX23, HSD11B1, ZNF892, CCDC27, TBCB, NABP1, CLEC4C, ERICH3, MUC5B, BTBD18, UNC79, ATP5MGL, RIPPLY2, BCO1, H2BK1, NGRN, SPINK9, NUPR1, AQP3, VOPP1, DIPK2B, ARHGEF6, BEX3,
VN1R1, PITX2, ROBO3, ABCD2, RPL6, ADGRD1, MYOM2, VEGFD, SAXO5, WASL, CDHR5, SPMIP10, C11orf87, DTWD2, KCND2, PSEN2, KLF2, ADGRG1, SIAH3, EBI3, MYCT1, POPDC2, TMPRSS11D, KLK15, KCNK13,
OR56B1, SNAP25, MROH5, CAPZB, BOLL, PPP2R2D, EME2, MST1R, ST13, BSX, SULT2B1, TUBB, A1CF, VWA3B, CRYBB2, TCL1A, BEAN1, NACA2, SCN2B, NPIPB9, ITGA2, RTRAF, CRB1, MCF2L, CCDC74B,
GOLGA6A, KIAA2012, LOXHD1, CYP2C8, SPDYE11, KLHL33, APOBEC4, HNF1A, TENT5D, C19orf53, PCDHAC1, IL16, PLSCR2, TLE6, FCMR, SLC25A41, RIPPLY3, FZD2, MS4A15, TPSD1, CFAP97D2, MUCL3, PTPRH, TUBA3D, KIF2C,
TMEM121, SCIN, XCL2, HESX1, H1-5, SPOCK1, PDE4DIP, CD3G, NLRP14, AGXT2, NT5C1B, TMEM70, NPFF, FMR1NB, AKR7A2, HM13, FXYD2, ABCD3, FMO3, ERICH2, MEOX1, ACTR3C, ARIH2, WAS, SHCBP1L,
OR4D1, SLC19A3, SEPTIN14, ALDH3A1, HS3ST6, MEDAG, WDR74, TMIGD2, SHOX, SLC5A1, BTBD19, NAT16, GPR17, LRIT3, ATRAID, KLK3, GLYATL3
